Organism: Mus musculus
Source: Enrichr library RNAseq Automatic GEO Signatures Mouse
Set type: genes differentially expressed between conditions of a GEO RNA-seq study

Up-regulated or higher (250):
1110038F14Rik, 2610524H06Rik, 9030624G23Rik, A130051J06Rik, Adck5, Ahcy, Alg5, Alpk2, Ankmy2, Ankrd39, Ap1s1, Arrb2, Atp5mc2, Atp8b4, Aven, B4galt6, BC002163, BC023829, BC049715, Brdt, Btg3, Carnmt1, Cbr1b, Ccdc62, Ccz1,
Cdc25c, Cdh18, Cenpc1, Cenph, Cenpl, Cep72, Cfap45, Churc1, Cip2a, Clns1a, Cog5, Commd7, Cops2, Crybg2, Csmd3, D130007C19Rik, Dcbld1, Dek, Dgkq, Dhdh, Dnajc19, Dram2, Dtnb, Dus4l, Dut,
Efcab5, Emd, Enox2, Erdr1x, Erh, Exoc5, Far1, Fbl, Foxo4, Frs2, Gemin2, Gk, Gm10476, Gm13285, Gm13736, Gm13835, Gm14292, Gm15784, Gm18180, Gm1980, GM20721, Gm21596, Gm21981, Gm26558, Gm26566,
Gm26596, Gm29666, Gm3558, Gm42674, GM42742, Gm5148, Gm5620, Gm5898, Gm6123, Gm6710, Gm7008, Gm7206, Gm9762, Gm9887, Gm9978, Gp1ba, Guf1, Haus8, Hnrnpa3, Hspb8, Jakmip1, Jrkl, Jtb, Klhdc4, Klhl12,
Kpna2, Lars2, Lhpp, Lysmd2, Malsu1, Mblac1, Med6, Miip, Mlf1, Mrpl13, Mrpl27, Mrpl39, Mthfd1, Mthfsl, Mtmr6, Mzt1, Naa38, Nab1, Ndrg1, Ndufa12, Ndufa5, Neu3, Nme1, Nmral1, Nphs1,
Nsun6, Nt5c3b, Nup107, Nup35, Nup43, Nup85, Omd, Orc6, Pakap, Papola, Pars2, Pcdhgc5, Pcsk2, Pde5a, Pecr, Pex2, Pgk1, Pja1, Plgrkt, Plrg1, Pola1, Pole, Polq, Ppp4c, Prim1,
Prim2, Prl2c2, Psmc2, Ptges3, Ptp4a3, Ptprq, Rab12, Rabl2, Ramac, Rapgef6, Raph1, Rasip1, Rbbp8, Rbis, Rex2, Rnaset2a, Sag, RP23-354L15.1, RP24-77E13.10, Rpl10a, Rpl12, Rpl14-ps1, Rpl15, Rpl21, Rpl27,
Rpl27a, Rpl28, Rpl30, Rpl34, Rpl36al, Rpl38, Rpl39, Rpl5, Rps12-ps9, Rps17, Rps28, Rps29, Rps7, Rslcan18, Sass6, Saxo6, Sec61g, Selenot, Sem1, Sfxn2, Shc4, Shcbp1, Siah1b, Sirt6, Slc16a1,
Slc25a14, Smc4, Sms, Snx12, Snx6, Snx7, Spata7, Srpk2, Ssr4, Stag2, Rp2, Sugct, Taf1, Timm10b, Timm8a1, Tk1, Tmem258, Tmem97, Tmt1a3, Tram1l1, Tulp1, Tyms, U2af2, Uimc1, Unc13d,
Usp15, Usp16, Vcpkmt, Vma21, Vrk2, Wnt6, Wrap53, Xiap, Xrcc2, Xrcc6, Yeats4, Zbtb33, Zc3h12b, Zfp120, Zfp275, Zfp513, Zfp583, Zfp69, Zfp850, Zfp867, Zfp937, Zfp940, Zfx, Zmym3, Znrd2

Down-regulated or lower (250):
Gm15542 Pdf Isoc2b Comp Gm13410 Rspry1 Sntb2 Sh3rf1 Afap1l1 Gatad2a Uck2 Pabir1 Fbxo44 Zfp419 Wiz Diaph1 Rnf44 Fbxl16 Tmem176b Cyp4b1 Nbeal2 Zfp422 Pcdhga3 Rab40c Ramacl
Psd Adgrl2 Irx5 Atpaf1 Elmo1 Gba2 Spg7 Mark2 Lrrc61 Gm8126 Pspc1 Fbxl15 Hps1 Crkl Pinx1 Gm14681 Zfp609 Abcc3 Tmem41a Rnf8 Slc35a5 Gm1818 Nubp1 Nim1k 1700030J22Rik
Tpgs1 Chst14 Plekhg6 Map3k13 Mtmr3 Zfp809 Spty2d1 Gm7334 Zfhx2 Tmem201 Cutc Gm3411 Atrn Fam89b Tcea1-ps1 Ccl11 Gm16363 Timm21 Gm4202 Atxn1l Pcnx3 Plagl2 Smim12 Lrfn4 Ubr1
Zfpm1 Rspo3 Sox5 Scn9a Cox15 Lats1 Lmtk2 Zbtb9 Tshz3 Gm2810 Tspan7 F5 Wasl Bloc1s4 Gtf2e1 Hoxc4 Sptbn2 Pagr1a Pdcd7 Tmem231 Ngrn Cracr2b Iqsec2 Tmcc2 Vcf2
Tmem68 Ntng2 Nhsl1 Sumf1 Baz2a Chfr Gm6685 Caskin2 Zfp319 Kdm5c Map3k11 Gm45234 Elfn1 GM10722 Efna4 Pus3 Tmtc2 Ano1 H2-T13 Adcy5 Ppp1r3e Chtf8 Bloc1s2-ps Oplah Ptprj
Taf1c 1700010I14Rik Hoxc6 Tigar Cbx2 Prr12 Gm13597 Rorc Tmem129 Zfp473 Fam174c Fhl1 Rptor Fastkd1 Mrpl11 Fam222b Peg3 Pwwp2a Als2cl D8Ertd738e Slc29a2 Abcb1a Tjp1 Zfp747 Gm6793
Nphp1 Kcnj15 Znrf1 Zfp407 Timm10 Tmem94 Msl3 Rere Ccdc88b Drc4 Mims2 Necab3 Tnfsf13 Ptchd4 Aldh3b1 Podn Slco1a6 GM20388 Gm4366 Gm18609 Katnip Arsg Brd4 R3hdm2 Scaf4
Pigq Cux1 Sdr42e1 Thsd4 Sms-ps Gm7984 Senp8 Gm17084 Kif1b Mknk1 Gm4353 Rpl10a-ps1 Wbp2 Serpinb2 Foxf2 Nherf1 Pvr Mettl18 Gm18294 A730049H05Rik Kansl1 Sfmbt2 Hmbox1 Spen B3gat3
Mrpl37 Igsf9b Kif3b Wdtc1 Gm5641 Crtc1 Lama5 Glo1-ps Rgp1 Frs3 Zfp235 Rad23a Zfp553 1600012H06Rik Tagap Wdr76 Fan1 Gm14444 Hoxb5 Psenen Ccpg1 Hspbap1 Ndst1 Fndc10 Atg2a
GM17349 Thtpa Arhgef17 Nkain2 Tbkbp1 Zdhhc8 Mtcl2 Vopp1 Dok4 Rabgef1 Gm9797 Fktn Actr6 Zfp180 Irak3 Kdm2a F11r Heg1 H1f10 Mtg2 Rad17 Scrn2 Fbrs Commd9 Kdm8

Set: Interplay H2B Adp-Ribosylation Adipogenesis GSE136055 2
Study: GSE136055
